Organism: Homo sapiens
Source: DSigDB
Evidence: expression signature from Connectivity Map microarrays

Down in PC3 cells (2):
APP, TAF15

Compound: hymecromone
